# Tet1 Bone Marrow (LT-HSC cells ) Knockout GSE65955

Organism: Mus musculus
Source: Enrichr library RNA-Seq Disease Gene and Drug Signatures from GEO
Set type: genes differentially expressed between conditions of a GEO RNA-seq study
Resource: http://www.ncbi.nlm.nih.gov/geo/

Up-regulated or higher (498):
Rgs10, Dhtkd1, Gm42857, Cited4, Hbb-bt, Abcc9, Tmem14c, Rdh9, Tbc1d30, Slc25a21, Shf, Gm10780, Focad, Gm28437, Zfp65, Zfp457, D830030K20Rik, Ighv1-74, Smim1, Gm17131, Rpl15-ps6, GM10719, Gm45015, Gm5380, GM11027,
Ildr1, Slc5a12, Gm17132, Cxcl12, Col1a2, RP24-502D8, Gm45038, Hbb-bs, Igkv8-27, Mst1r, Srp54a, Lhfpl4, Trim2, Tigit, GM21738, Gm11960, Tlcd4, Pcdhgb5, Sycp1, Hpn, Sh3tc2, Rmi1, Rab34, Gm3052, Cyp4x1,
Akap5, Pxmp2, Gria2, Slc4a1, Orc5, Ubxn2b, Gm45234, Gm38356, RP23-154H18, Hmbs, Mthfsl, Arrdc2, Epb42, Ighg2b, Clybl, Dennd2b, Msh4, Ift25, Cdr2, Gm5815, Cdkn3, Gm45105, Zfp972, GM21962, Gm37601,
Mcmdc2, Igkv3-5, Gm9742, Atp6-ps, Paqr9, Tc2n, Rab3il1, Hba-a2, Zfp456, Pcdhb14, Atp1b2, Btnl10, GM11032, Slc22a4, Gm42785, Vmn1r58, Igsf3, Acsl6, Pcdhb22, Gnat1, Aoc2, Gvin-ps4, Spr-ps1, GM10203, Cpox,
Tm7sf2, Igkv6-23, Gm10330, Pou1f1, Slc12a4, Nanp, Ltbp1, Cpne5, Mpo, Pign, Gm6480, Mt2, Tmem72, Igkv3-2, Tmprss11g, 4933427I04Rik, Tstd3, Nxpe2, Gm10110, Col1a1, Klf1, Reg2, Ell2, Kansl2-ps, GM21833,
Slc6a20a, Cacna1g, Daam1, Ephb2, Slc29a1, Liph, Gm14735, Nxpe4, Ccnb1ip1, A430033K04Rik, Gm44845, Grk4, Gm28362, Ppm1l, Reps2, Mgst3, Gm6641, Parvb, Col5a2, Cd14, Gm6055, Stx1b, Kel, Slc30a10, Cd24a,
Sh2d4a, mt-Nd3, Tlr1, Cyp11b1, Dlx6, RP24-77E13, Apol11b, Skint8, Gm44715, Nme3, Zfp59, Siglecg, Gpc6, Alas2, Tspan33, Igfbp5, Mrpl46, Rps12-ps4, Sec61g, GM17615, Col5a1, Minpp1, Tfrc, Gm42927, Xaf1,
Med18, Caps2, Sult2a8, Ccne1, Nopchap1, Zfyve21, Caln1, Ap1s3, Kcnh7, Tmem91, Utp23, Abcb10, Fam234b, GM10801, Gm29288, Phospho1, Ammecr1, Arvcf, Mmp12, Gm45062, Rpp38, Dync2i1, Fastkd2, Gm7324, Blvrb,
H3f3c, GM10800, St3gal5, Cnn3, Gm14226, Slc11a2, Acp5, Ngp, Ndnf, BC021767, Gm44984, Fgd4, Ptpn13, Gjc3, Tns4, Dmtn, Mpp3, Gm8956, Oaf, Dcaf12l2, Gm2026, Slco6c1, Ank1, GM21897, Nme6,
Rpl30-ps9, Col11a2, AC182748, Otoa, Steap3, Slc38a5, Myo15a, Rpl27rt, Dscc1, Mrgprc2-ps, Glrb, Muc16, Pklr, Xkrx, Tub, Nudt4, Clcn2, Ubac1, Agtr1a, Grm1, Skint4, Ift80, Zfp974, Ifrd2, Vcp-rs,
Uros, Kcnb2, Igkv6-20, Fech, Gm15387, Gm2011, Golm1, Ctse, Gm44578, Abcb6, Crip2, Pla2g4c, Or51ab3, Rslcan18, Gm10335, Vmn2r55, Il1rl1, GM17555, Gpsm2, Ank3, Sparc, Gm9726, Pld1, Rimbp2, Gm14295,
Wdr31, Zfp488, Suv39h2, Acad9, Cfap74, Cecr2, Ces2b, GM10718, Ces5a, Gm44922, Gm15610, Gm6211, A330044P14RIK, Cspg5, Add2, Fam229b, Gm4767, GM21750, Serinc5, Pax6, Slc26a1, Aqp1, Zfp697, Ampd3, Cib1,
Pla2r1, Col11a1, Gm43960, Cd19, Slc41a3, Ermap, Gm10171, Gm26992, Fam241a, Ppp2r5b, Tspo2, Spta1, Myh10, Fgd6, Rps27a-ps2, GM20678, Gm7332, Gm42718, Syt17, Rpl15-ps2, Trim10, Hebp1, Cldn13, Dpp10, Rab3c,
Epdr1, Cpa6, Ighv1-19, Cntd1, Atp7b, Ca1, Prdx2, GM17535, Rida, Btg3, Fam81a, E030030I06Rik, Timm10, Gm57858, Hemgn, A630073D07Rik, Hspbap1, Sptb, Gm8502, Vmn1r-ps73, Mme, Stom, Xkr6, Gypa, Adgrv1,
Ntn4, Cela1, Slit2, Slc10a2, Sphk1, Gm43498, Agfg2, Abcb4, Sqor, Rhd, Gm8730, GM28048, Uggt2, Or2y7, GM10025, Ms4a7, G530012D18Rik, Slc16a10, Slc25a42, GM10722, Usp29, Gm42669, St3gal6, Gm7666, GM10715,
GM21961, Gm15501, GM10040, Gm7125, Nfia, Usp45, Gm15807, Egfr, Gm9625, Sdhaf1, Aldh3b2, Gm21244, Ibsp, Ect2, Ighv9-3, Garem1, GM17571, GM42688, Rgs17, Pkib, Pkhd1l1, Scd1, 4930512M02Rik, Slc39a8, Prg4,
Gm10263, Medag, Slc6a18, Gm37102, Exd1, Rrm2, Mpv17l, Cfap97d2, Wdsub1, Larp1b, Sec14l2, GM11168, Opcml, Hsd3b2, Ccne2, Hdac1-ps, Abcg4, Myo1d, Spire1, Carhsp1, GM10160, Vmn1r-ps128, Grik3, GM10721, Camsap2,
GM10172, Scube3, Cbx3-ps7, Tspan8, Ighv1-9, Ttn, Epor, Grk1, Nim1k, Rnd1, Tmem47, Igha, Slco1a6, Alx4, Zfp960, Uba1y, Phyhip, Smco1, Hba-a1, Gm15258, Cd82, Slc40a1, Gin1, Gm6206, Gm3604,
GM10720, Kctd21, Gm16503, Odad4, Hexd, Spon2, Gpc4, Crb1-ps, Ms4a6d, Pdia2, Slc13a1, AC132444, Rhag, Alad, Gm37515, Gapdhrt, 4932414N04Rik, Crybg2, Ighv1-55, Adam12, Cep164, Cacna2d4, Samd11, Slc6a20b, Slc26a3,
Gm12879, Myrip, Bglap, Gdpd1, Gm43540, Chrd, G430049J08Rik, Pi15, GM9864, GM10717, Tcea1-ps1, GM10038, Zbtb46, Inhca, Gm13722, Rpl19-ps11, Gm44821, Parva, Snca, Psg23, Slc22a23, Dnah7b, Homer2

Down-regulated or lower (499):
Abca2 AC149090 Acin1 Actb Actg1 Actn4 Actr3 Adam10 Adgrg1 Adgrl4 Akap13 Aldh2 Anapc5 Angpt1 Ankrd11 Ankrd13a Ankrd17 Anp32b Arhgap45 Arhgdia Arhgdib Arhgef2 Arid1a Arid1b Arpc2
Atn1 Atp11b Atp1a1 Atp2a3 Atp2b4 Atp5f1a Atp5f1b Atrx Atxn2l B2m BC005537 Bin2 Bptf Brd2 Brd4 Btg2 Bzw1 Calm1 Calm2 Calm3 Calr Canx Caprin1 Capzb Cbfa2t3
Cbx5 Ccnd2 Ccnl1 Cd47 Cd74 Cd93 Cdc42 Cdk6 Cdkn1a Celf2 Cfl1 Cggbp1 Chd4 Chd9 Cic Cmtm7 Cnbp Cnot1 Copa Coro1a Coro2a Crebbp Csde1 Csnk1a1 Csrnp1
Ctdsp2 Ctla2a Ctnnb1 Cux1 Cyfip2 Dapp1 Dazap2 Ddb1 Ddx17 Ddx21 Ddx39b Ddx3x Ddx5 Ddx6 Dgkz Dhx9 Diaph1 Dnmt1 Dock2 Dock8 Dusp1 Dync1h1 Eef1a1 Eef1b2 Eef1g
Eef2 Egr1 Eif1 Eif3a Eif3c Eif3f Eif4a1 Eif4b Eif4g1 Eif4g2 Eif5a Elf1 Ep400 Epb41 Erbin Erg Etv6 Ewsr1 F2r Fam107b Fam120a Fermt3 Fli1 Flna Fmnl1
Fnbp1 Fos Fosb Fosl2 Fth1 Ftl1 Fus Fxyd5 Gapdh Gata2 Gcnt2 Glul Gm10132 Gm10275 Gm10288 Uba52rt Gm15459 Gm15500 GM15662 Ubb-ps Rpl35rt Mtrnr2l7 Gm21092 Gm28438 Gm28439
Gm29013 Gm29216 Gvin2 Gm5641 Rps7-ps3 Gm7536 Gvin4 Gm9794 Gnai2 Gnas Gnb1 Grk2 Gse1 Gtf2i Gvin1 H2-D1 H2-K1 H2-Q4 H2-Q6 H2-Q7 H3f3a H3f3b Hcfc1 Hdgf Heatr5a
Hectd1 Hipk1 Hk1 Hmgb1 Hmgn2 Hnrnpa1 Hnrnpa2b1 Hnrnpa3 Hnrnpab Hnrnpdl Hnrnpf Hnrnph1 Hnrnpk Hnrnpl Hnrnpu Hnrnpul1 Hp1bp3 Hsp90aa1 Hsp90ab1 Hsp90b1 Hspa4 Hspa5 Hspa8 Hspa9 Huwe1
Ier2 Igf1r Iqgap1 Iqgap2 Itga2b Itga4 Itga6 Itih5 Itm2b Jak1 Jak3 Jun Junb Jund Kdm6b Khsrp Kit Klf13 Klf2 Klf4 Klf6 Kmt2a Kmt2d Kpnb1 Laptm5
Larp1 Lars2 Lcp1 Ldha Lgals3bp Lgals9 Lmo2 Ly6e Macf1 Macroh2a1 Man2a2 Maz Mbd6 Mbnl1 Mcl1 Mcm6 Mef2c Meis1 Midn Miga1 Mki67 Mlec Mmrn1 Morf4l1 Mpl
Mprip Msi2 Msn mt-Atp6 mt-Atp8 mt-Co1 mt-Co2 mt-Co3 mt-Cytb mt-Nd1 mt-Nd2 mt-Nd4 mt-Nd4l mt-Nd5 mt-Nd6 Muc13 Myb Mybbp1a Mycbp2 Myh9 Naca Nap1l1 Nckap1l Ncor1 Ncor2
Nedd4 Nfat5 Nisch Nono Nop53 Notch2 Npm1 Nr4a1 Nr4a2 Nrgn Nucb1 Nucks1 Nucleolin Numa1 Nup210 Osbpl8 Pabpc1 Pbx1 Pcbp2 Pdcd4 Pde4b Pdia3 Pds5a Per1 Pfn1
Gpi1 Pik3r1 Pim1 Pkm Plcb2 Plcg2 Plec Plek Plxnc1 Pnrc1 Polr2a Ppia Ppp1r15a Ppp1r9b Ppp6r1 Prkar1a Prpf8 Prrc2a Prrc2b Prrc2c Psap Ptbp1 Ptbp3 Ptma Ptp4a1
Ptp4a2 Ptprs Pum2 Purb Rab7 Rac1 Rack1 Rai1 Rap1b Raver1 Rbm25 Rbm3 Rbm39 Rcc2 Rgs1 Rhoa Rhob Ripor1 Rnf213 Rpl10-ps3 Rpl10a Rpl13 Rpl13a Rpl14 Rpl15
Rpl17 Rpl17-ps8 Rpl18 Rpl18a Rpl19 Rpl21 Rpl23 Rpl23a Rpl26 Rpl27a Rpl28 Rpl28-ps1 Rpl3 Rpl32 Rpl35a Rpl4 Rpl41 Rpl6 Rpl7 Rpl7a Rpl8 Rpl9 Rplp0 Rplp1 Rplp2
Rps10 Rps11 Rps12-ps3 Rps14 Rps15 Rps15a Rps16 Rps17 Rps18 Rps19 Rps2 Rps20 Rps24 Rps25 Rps26 Rps27 Rps27a Rps28 Rps3 Rps3a1 Rps3a2 Rps4x Rps5 Rps6 Rps7
Rps8 Rps9 Rpsa Rpsa-ps10 Runx1 Serbp1 Serinc3 Serpina3g Set Sf1 Sf3b1 Sf3b2 Sfpq Shank3 Shisa5 Sik1 Skil Slc25a3 Slc38a2 Smad7 Smarca4 Smarcc1 Smarcc2 Smc1a Snrnp70
Son Spn Spns2 Sptbn1 Srcap Srebf2 Srgn Srrm1 Srrm2 Srsf1 Srsf3 Srsf5 St3gal1 Stat1 Stk4 Stmn1 Syncrip Tab2 Tagln2 Tapbp Tax1bp1 Tgfb1 Tgm2 Thrap3 Tiparp
Tkt Tle5 Tln1 Tmbim6 Tmpo Tmsb4x Tnfaip3 Tob2 Top2a Tpm3 Tpr Tpt1 Tpt1-ps3 Treml2 Trim28 Tsc22d1 Tsc22d3 Ttyh3 Tuba1b Tubb5 Txnip U2af2 Uba1 Uba7 Ubap2l
Ubb Ubc Ube2d3 Ubr4 Ucp2 Vars1 Vcp Vezf1 Vim Vwf Wasf2 Wdfy4 Wnk1 Ybx1 Ywhae Ywhaz Zc3h7b Zeb2 Zfp36 Zfp36l2 Zfpm1 Zmiz1 Zmiz2 Zyx

Study: GSE65955
